Organism: Homo sapiens
Source: Harmonizome dataset LINCS L1000 CMAP Signatures of Differentially Expressed Genes for Small Molecules
Set type: small molecule perturbation
Association: gene-small molecule associations by differential expression of gene following small molecule perturbation
Measurement: gene expression by L1000 assay

Increased expression (72):
- HMOX1 (heme oxygenase 1)
- WARS1 (tryptophanyl-tRNA synthetase 1)
- STC2 (stanniocalcin 2)
- MT1H (metallothionein 1H)
- MT1F (metallothionein 1F)
- CARS1 (cysteinyl-tRNA synthetase 1)
- EMX2 (empty spiracles homeobox 2)
- ATF4 (activating transcription factor 4)
- CD55 (CD55 molecule (Cromer blood group))
- XBP1 (X-box binding protein 1)
- MT1M (metallothionein 1M)
- PHGDH (phosphoglycerate dehydrogenase)
- NIBAN1 (niban apoptosis regulator 1)
- PDGFA (platelet derived growth factor subunit A)
- CSGALNACT2 (chondroitin sulfate N-acetylgalactosaminyltransferase 2)
- DEPP1 (DEPP autophagy regulator 1)
- TRIB3 (tribbles pseudokinase 3)
- UPP1 (uridine phosphorylase 1)
- 1060P11.3
- MAFF (MAF bZIP transcription factor F)
- CCN5 (cellular communication network factor 5)
- CHIC2 (cysteine rich hydrophobic domain 2)
- HDAC9 (histone deacetylase 9)
- PSAT1 (phosphoserine aminotransferase 1)
- RGS13 (regulator of G protein signaling 13)
- MYC (MYC proto-oncogene, bHLH transcription factor)
- NFKBIA (NFKB inhibitor alpha)
- EPS8 (EGFR pathway substrate 8, signaling adaptor)
- BTG1 (BTG anti-proliferation factor 1)
- SAMD4A (sterile alpha motif domain containing 4A)
- PPP1R15A (protein phosphatase 1 regulatory subunit 15A)
- MS4A1 (membrane spanning 4-domains A1)
- MT1X (metallothionein 1X)
- PMAIP1 (phorbol-12-myristate-13-acetate-induced protein 1)
- ARHGEF2 (Rho/Rac guanine nucleotide exchange factor 2)
- MT1G (metallothionein 1G)
- GDF15 (growth differentiation factor 15)
- PSAP (prosaposin)
- PTN (pleiotrophin)
- PAWR (pro-apoptotic WT1 regulator)
- SERPINB2 (serpin family B member 2)
- CD36 (CD36 molecule (CD36 blood group))
- IGHM (immunoglobulin heavy constant mu)
- CEBPG (CCAAT enhancer binding protein gamma)
- IFITM1 (interferon induced transmembrane protein 1)
- SLC38A2 (solute carrier family 38 member 2)
- AARS1 (alanyl-tRNA synthetase 1)
- PTX3 (pentraxin 3)
- GTPBP2 (GTP binding protein 2)
- INSIG1 (insulin induced gene 1)
- MFAP5 (microfibril associated protein 5)
- INHBE (inhibin subunit beta E)
- FHL2 (four and a half LIM domains 2)
- CHAC1 (ChaC glutathione specific gamma-glutamylcyclotransferase 1)
- GADD45A (growth arrest and DNA damage inducible alpha)
- LARP6 (La ribonucleoprotein 6, translational regulator)
- SQSTM1 (sequestosome 1)
- MT1E (metallothionein 1E)
- HERPUD1 (homocysteine inducible ER protein with ubiquitin like domain 1)
- PYCR1 (pyrroline-5-carboxylate reductase 1)
- ATF3 (activating transcription factor 3)
- SLC30A1 (solute carrier family 30 member 1)
- MT1HL1 (metallothionein 1H like 1)
- ASNS (asparagine synthetase (glutamine-hydrolyzing))
- JUND (JunD proto-oncogene, AP-1 transcription factor subunit)
- NEAT1 (nuclear paraspeckle assembly transcript 1)
- DDIT3 (DNA damage inducible transcript 3)
- SLC3A2 (solute carrier family 3 member 2)
- DDIT4 (DNA damage inducible transcript 4)
- JCHAIN (joining chain of multimeric IgA and IgM)
- RNMT (RNA guanine-7 methyltransferase)
- HSPA13 (heat shock protein family A (Hsp70) member 13)

Decreased expression (21):
- PON2 (paraoxonase 2)
- ASPH (aspartate beta-hydroxylase)
- HSPA1A (heat shock protein family A (Hsp70) member 1A)
- CEMIP2 (cell migration inducing hyaluronidase 2)
- SPP1 (secreted phosphoprotein 1)
- HOXA5 (homeobox A5)
- H2AX (H2A.X variant histone)
- UBE2S (ubiquitin conjugating enzyme E2 S)
- TBC1D16 (TBC1 domain family member 16)
- DUSP4 (dual specificity phosphatase 4)
- ALDH3A1 (aldehyde dehydrogenase 3 family member A1)
- NRP1 (neuropilin 1)
- MSH6 (mutS homolog 6)
- SPR (sepiapterin reductase)
- CYP1B1 (cytochrome P450 family 1 subfamily B member 1)
- CBR1 (carbonyl reductase 1)
- SLC4A4 (solute carrier family 4 member 4)
- H3-3B (H3.3 histone B)
- TUBB4B (tubulin beta 4B class IVb)
- HMGA2 (high mobility group AT-hook 2)
- BAG3 (BAG cochaperone 3)

Set: BRD-K35960502_-666_A375_6.0_h_10.0_um
